CPC013 HEPG2 6H-s1085-10.0
Homo sapiens, Enrichr library LINCS L1000 Chem Pert

Set type: genes differentially expressed after treatment with a drug or compound
Resource: https://clue.io/

Up-regulated or higher (128):
AAK1, ABR, ACADL, ACKR4, ACOX1, AGPAT1, AIRIM, ALAD, ALAS1, ALDH1L1, ALDOB, ANKRA2, AOX1, APAF1, APBA1, APBB2, APOE, APOOL, ARHGAP28, ARIH1, ATP5MG, ATXN2L, BAP1, BAX, BCL6,
BMP10, BNIP3, C1orf35, C1QA, C1QB, C2orf72, C3orf36, C5, CACNA1F, CALCRL, CAPN6, CAPN9, CASQ2, CCDC144A, CCKBR, CCNA1, CCNA2, CD1B, CD8B, CDKN2A, CDS2, CHMP6, CHRNA2, CLDN15, CLEC16A,
CMPK1, CNGA1, COCH, COL18A1, CPNE3, CREBL2, CREG1, CRH, CRYGA, CRYGC, CSNK1G2, CYP2A7, CYP51A1, DCTD, DDX27, DENND6B, DHRS12, DHRS7, DMAC2, DMWD, DNAH3, DNTTIP2, DST, DUSP1, EIF2D,
ELOC, EPOR, EPS8L1, ERBB2, F7, FBXO24, G6PC2, GADD45A, GHR, GNAI3, GOLGA1, GORASP2, GP9, GRN, GUSBP11, HERC6, HNF4A, HSPH1, IGHM, ITSN1, KCNQ1, KIR3DL1, LAMA3, LARP1, LIMCH1,
MAP3K4, MELK, NFIB, NUDT7, OSGIN1, PATJ, PIK3R3, PLS1, PLXND1, PPIG, PRY, PSMD9, PTMA, RASA1, SLC11A2, SLC14A2, STX1A, TAF7L, TAF9B, TCF20, TEDC2, ZNF451, ZNF586, ZNF593, ZNF91,
ZWILCH, ZXDB, ZXDC

Down-regulated or lower (87):
- CLN3 (CLN3 lysosomal/endosomal transmembrane protein, battenin)
- ARID5B (AT-rich interaction domain 5B)
- FGA (fibrinogen alpha chain)
- FKBP4 (FKBP prolyl isomerase 4)
- CAMK2B (calcium/calmodulin dependent protein kinase II beta)
- CCNH (cyclin H)
- ALOX5AP (arachidonate 5-lipoxygenase activating protein)
- EMX1 (empty spiracles homeobox 1)
- BBIP1 (BBSome interacting protein 1)
- CASP3 (caspase 3)
- METRN (meteorin, glial cell differentiation regulator)
- DNAI2 (dynein axonemal intermediate chain 2)
- ADAMTS8 (ADAM metallopeptidase with thrombospondin type 1 motif 8)
- UBE2L6 (ubiquitin conjugating enzyme E2 L6)
- GPR137 (G protein-coupled receptor 137)
- EHMT1 (euchromatic histone lysine methyltransferase 1)
- DAXX (death domain associated protein)
- CASKIN2 (CASK interacting protein 2)
- LPGAT1 (lysophosphatidylglycerol acyltransferase 1)
- HFE (homeostatic iron regulator)
- KRT4 (keratin 4)
- NUSAP1 (nucleolar and spindle associated protein 1)
- AASDHPPT (aminoadipate-semialdehyde dehydrogenase-phosphopantetheinyl transferase)
- CD81 (CD81 molecule)
- DDR2 (discoidin domain receptor tyrosine kinase 2)
- RFX5 (regulatory factor X5)
- CHD3 (chromodomain helicase DNA binding protein 3)
- TMEM258 (transmembrane protein 258)
- ELK4 (ETS transcription factor ELK4)
- SPAG1 (sperm associated antigen 1)
- DEGS1 (delta 4-desaturase, sphingolipid 1)
- DPY19L2P2 (DPY19L2 pseudogene 2)
- DSP (desmoplakin)
- EIF3M (eukaryotic translation initiation factor 3 subunit M)
- FAM149B1 (family with sequence similarity 149 member B1)
- AP3S2 (adaptor related protein complex 3 subunit sigma 2)
- TNPO2 (transportin 2)
- ELAVL1 (ELAV like RNA binding protein 1)
- CACNA1I (calcium voltage-gated channel subunit alpha1 I)
- DMAC2L (distal membrane arm assembly component 2 like)
- BBS7 (Bardet-Biedl syndrome 7)
- COA1 (cytochrome c oxidase assembly factor 1)
- STAT5B (signal transducer and activator of transcription 5B)
- KNOP1 (lysine rich nucleolar protein 1)
- CDK5RAP3 (CDK5 regulatory subunit associated protein 3)
- ALX3 (ALX homeobox 3)
- DPYSL4 (dihydropyrimidinase like 4)
- EP300 (EP300 lysine acetyltransferase)
- CXCR1 (C-X-C motif chemokine receptor 1)
- SMNDC1 (survival motor neuron domain containing 1)
- NPRL3 (NPR3 like, GATOR1 complex subunit)
- TGFB1 (transforming growth factor beta 1)
- KAZN (kazrin, periplakin interacting protein)
- ANKRD12 (ankyrin repeat domain 12)
- BMP4 (bone morphogenetic protein 4)
- CLCNKB (chloride voltage-gated channel Kb)
- CYFIP2 (cytoplasmic FMR1 interacting protein 2)
- SH3BP5 (SH3 domain binding protein 5)
- CCL5 (C-C motif chemokine ligand 5)
- HOMER3 (homer scaffold protein 3)
- KIF17 (kinesin family member 17)
- CDHR1 (cadherin related family member 1)
- NOX1 (NADPH oxidase 1)
- PDE4DIP (phosphodiesterase 4D interacting protein)
- COIL (coilin)
- TMCO1 (transmembrane and coiled-coil domains 1)
- CALY (calcyon neuron specific vesicular protein)
- AP3D1 (adaptor related protein complex 3 subunit delta 1)
- JPT2 (Jupiter microtubule associated homolog 2)
- OR7C1 (olfactory receptor family 7 subfamily C member 1)
- DBP (D-box binding PAR bZIP transcription factor)
- KIAA0509
- CRYZ (crystallin zeta)
- PSMD10 (proteasome 26S subunit, non-ATPase 10)
- EBP (EBP cholestenol delta-isomerase)
- CBS (cystathionine beta-synthase)
- P3H2 (prolyl 3-hydroxylase 2)
- GABRR2 (gamma-aminobutyric acid type A receptor subunit rho2)
- CRB1 (crumbs cell polarity complex component 1)
- ACVR1 (activin A receptor type 1)
- HUS1 (HUS1 checkpoint clamp component)
- CXCR4 (C-X-C motif chemokine receptor 4)
- BAHCC1 (BAH domain and coiled-coil containing 1)
- OXA1L (OXA1L mitochondrial inner membrane insertase)
- B3GALT1 (beta-1,3-galactosyltransferase 1)
- ACTR5 (actin related protein 5)
- FTSJ1 (FtsJ RNA 2'-O-methyltransferase 1)
